Gene list: CPC006 VCAP 6H-tgx-115-160.0
Species: Homo sapiens
Database: Enrichr library LINCS L1000 Chem Pert
Set type: genes differentially expressed after treatment with a drug or compound
Resource: https://clue.io/

Up-regulated or higher (88):
GAS8-AS1, EIF4B, CDK12, CRACDL, ACAN, ALDH7A1, MT1G, TCF3, EI24, ATF4, BTBD3, TAX1BP1, DNAI2, WSB1, CCND2, URI1, CTBP1, DCN, MAB21L1, ZNF821, ABCA5, TIPARP, DPM2, TLCD3A, ITIH4,
GTF2H3, SIGLEC7, ELF5, PHC1, TMEM106C, ZWINT, DYRK2, POU5F1P4, GAPDH, TCF12, LINC00588, EHD2, PSMA7, CXCL13, MAP2K5, EZH1, REG1CP, NBR1, CRISP1, ALDOB, GOLGB1, PSMA2, AOX1, SMYD3, AAK1,
IL22RA1, HFE, CACNG5, GZMA, NCR3, DNTTIP2, FOSL2, ATP2B1, CFH, PRKAR1A, ZKSCAN5, ZNF862, ACKR4, ANKRD17, ADSS2, MEIS3P1, TAF4, RTCB, STK38, LDLRAP1, CEP104, NEU2, CAPN10, MLEC, HIGD2A,
CCDC81, MTMR7, ZXDB, DUT, TAF1D, DYRK1B, NOP16, AGK, RHAG, ZNF83, CACNG4, MAP2K2, HIGD1B

Down-regulated or lower (117):
- ABCE1 (ATP binding cassette subfamily E member 1)
- ACOX1 (acyl-CoA oxidase 1)
- ACSBG1 (acyl-CoA synthetase bubblegum family member 1)
- ACSL3 (acyl-CoA synthetase long chain family member 3)
- ADAMTS7 (ADAM metallopeptidase with thrombospondin type 1 motif 7)
- ADCY2 (adenylate cyclase 2)
- ADGRB2 (adhesion G protein-coupled receptor B2)
- AIF1 (allograft inflammatory factor 1)
- ALDH6A1 (aldehyde dehydrogenase 6 family member A1)
- ALDH9A1 (aldehyde dehydrogenase 9 family member A1)
- ALDOA (aldolase, fructose-bisphosphate A)
- ALX3 (ALX homeobox 3)
- ANAPC5 (anaphase promoting complex subunit 5)
- ANKRD12 (ankyrin repeat domain 12)
- AOAH (acyloxyacyl hydrolase)
- APBA1 (amyloid beta precursor protein binding family A member 1)
- ARHGAP35 (Rho GTPase activating protein 35)
- ARHGEF12 (Rho guanine nucleotide exchange factor 12)
- ASB4 (ankyrin repeat and SOCS box containing 4)
- ASF1A (anti-silencing function 1A histone chaperone)
- ATP5F1C (ATP synthase F1 subunit gamma)
- ATP5MG (ATP synthase membrane subunit g)
- ATXN2L (ataxin 2 like)
- ATXN7L1 (ataxin 7 like 1)
- B3GALT1 (beta-1,3-galactosyltransferase 1)
- BNC2 (basonuclin zinc finger protein 2)
- C1orf35 (chromosome 1 open reading frame 35)
- C2 (complement C2)
- CALU (calumenin)
- CANT1 (calcium activated nucleotidase 1)
- CASKIN2 (CASK interacting protein 2)
- CASP10 (caspase 10)
- CCDC144A (coiled-coil domain containing 144A)
- CCL5 (C-C motif chemokine ligand 5)
- CCT5 (chaperonin containing TCP1 subunit 5)
- CCT8L2 (chaperonin containing TCP1 subunit 8 like 2)
- CD6 (CD6 molecule)
- CD81 (CD81 molecule)
- CD84 (CD84 molecule)
- CDK8 (cyclin dependent kinase 8)
- CDS2 (CDP-diacylglycerol synthase 2)
- CEP290 (centrosomal protein 290)
- CEP97 (centrosomal protein 97)
- CETP (cholesteryl ester transfer protein)
- CGREF1 (cell growth regulator with EF-hand domain 1)
- CLASP2 (cytoplasmic linker associated protein 2)
- CLEC1B (C-type lectin domain family 1 member B)
- CLINT1 (clathrin interactor 1)
- CLN3 (CLN3 lysosomal/endosomal transmembrane protein, battenin)
- CLSPN (claspin)
- COPB2 (coat protein complex I subunit beta 2)
- CORO1A (coronin 1A)
- CPN2 (carboxypeptidase N subunit 2)
- CPNE6 (copine 6)
- CRBN (cereblon)
- CREB1 (cAMP responsive element binding protein 1)
- CSNK2A1 (casein kinase 2 alpha 1)
- CSPG4 (chondroitin sulfate proteoglycan 4)
- CTNNA1 (catenin alpha 1)
- CYP1A2 (cytochrome P450 family 1 subfamily A member 2)
- DCAF7 (DDB1 and CUL4 associated factor 7)
- DENR (density regulated re-initiation and release factor)
- DIMT1 (DIM1 rRNA methyltransferase and ribosome maturation factor)
- DLK2 (delta like non-canonical Notch ligand 2)
- DNAJC22 (DnaJ heat shock protein family (Hsp40) member C22)
- DSP (desmoplakin)
- EED (embryonic ectoderm development)
- ELK4 (ETS transcription factor ELK4)
- EP300 (EP300 lysine acetyltransferase)
- FBXO11 (F-box protein 11)
- FMO5 (flavin containing dimethylaniline monoxygenase 5)
- FRK (fyn related Src family tyrosine kinase)
- GABBR1 (gamma-aminobutyric acid type B receptor subunit 1)
- GABPB1 (GA binding protein transcription factor subunit beta 1)
- GABRP (gamma-aminobutyric acid type A receptor subunit pi)
- GAS6 (growth arrest specific 6)
- GDPD5 (glycerophosphodiester phosphodiesterase domain containing 5)
- GFPT1 (glutamine--fructose-6-phosphate transaminase 1)
- GGTLC1 (gamma-glutamyltransferase light chain 1)
- GNPDA1 (glucosamine-6-phosphate deaminase 1)
- GOSR2 (golgi SNAP receptor complex member 2)
- GPR161 (G protein-coupled receptor 161)
- GPRASP3 (G protein-coupled receptor associated sorting protein family member 3)
- GYG2 (glycogenin 2)
- GYS1 (glycogen synthase 1)
- HSPA13 (heat shock protein family A (Hsp70) member 13)
- HTR5A (5-hydroxytryptamine receptor 5A)
- ICAM3 (intercellular adhesion molecule 3)
- IDH1 (isocitrate dehydrogenase (NADP(+)) 1)
- IFT122 (intraflagellar transport 122)
- ITSN2 (intersectin 2)
- KARS1 (lysyl-tRNA synthetase 1)
- KCNJ13 (potassium inwardly rectifying channel subfamily J member 13)
- KCNK7 (potassium two pore domain channel subfamily K member 7)
- KRT31 (keratin 31)
- LYRM1 (LYR motif containing 1)
- MACF1 (microtubule actin crosslinking factor 1)
- MISP (mitotic spindle positioning)
- MOG (myelin oligodendrocyte glycoprotein)
- MTERF3 (mitochondrial transcription termination factor 3)
- NOSIP (nitric oxide synthase interacting protein)
- NQO2 (N-ribosyldihydronicotinamide:quinone dehydrogenase 2)
- NUP210 (nucleoporin 210)
- OR10J1 (olfactory receptor family 10 subfamily J member 1)
- P2RY13 (purinergic receptor P2Y13)
- PCM1 (pericentriolar material 1)
- PGM1 (phosphoglucomutase 1)
- PLS1 (plastin 1)
- PLSCR1 (phospholipid scramblase 1)
- PROS1 (protein S)
- RPAP1 (RNA polymerase II associated protein 1)
- RPS6 (ribosomal protein S6)
- SERPINA6 (serpin family A member 6)
- SNCA (synuclein alpha)
- TMEM258 (transmembrane protein 258)
- TRAPPC6A (trafficking protein particle complex subunit 6A)
- UTP25 (UTP25 small subunit processome component)
